Infant Vaccination Reduces Tissue-Resident GSE101696 1
Mus musculus, Enrichr library RNAseq Automatic GEO Signatures Mouse

Study: GSE101696
Set type: genes differentially expressed between conditions of a GEO RNA-seq study

Up-regulated or higher (250):
Anks6, Uty, Fbxo30, Ttll4, Irgq, Glis2, Bend3, Klhl7, Zyg11b, BC068281, Ddx3y, Hbegf, Spns2, Spef1l, Ly6g5b, Hdgfl3, Itgae, Cd109, Pcdhgb4, Bltp3a, Zfp28, Trim69, Atf7, Ltf, Fam199x,
Ago3, Capn5, Smad3, Zfp966, Smarca5-ps, Epha3, Trim36, Mmp14, Msln, Kcnk5, Gsta4, Htra3, Stil, Wdr95, Gm12185, Bspry, Bbs10, Xylt1, Crebbp, Rhoq, Brwd3, Cyp2d22, P2ry1, Zfp661, Cd300ld,
Eif2s3y, Camk1d, Gbp10, Srgap3, Apobr, Scai, Ccsap, Adrb1, Gsta3, Hk3, Fam124b, Scarb2, Rgs2, Pmaip1, Abcb4, Slc34a2, Atp8b4, Myo3b, Atrn, Kctd7, Scd1, Cdc50b, Arsg, Gm3055, Amph,
Rxra, Hip1, Fam20a, Heatr6, Tmcc1, Zfp113, Dennd1b, Gbp6, Slc25a53, Naip5, 1700102P08Rik, Med13l, Gm42857, Nlrp1b, Lonrf3, Yy2, Specc1, Vcl, Arl5b, Mier3, Pygl, Arid2, Chst11, Plcd4, BC034090,
Klhl11, Lsr, Deptor, Gm11573, Pag1, Zfp300, Ptprj, Zyx, Nlgn3, Epcam, Epb41l1, Zfp759, Gm43302, Inpp5d, Mfap3, Tbc1d8b, Plcb1, Smtn, Gm38356, Lpar2, Acsl1, Chmp4c, Kmo, Cdc42bpg, Gm7816,
Wwp1, Naif1, Itga3, Ccr2, Rps4l, Pnma8c, Tktl1, Gsto1, Zfp606, Runx2, Adam19, Mx2, Znf41-ps, 2700049A03Rik, Golim4, Inka2, Pxylp1, Ctsd, Rdh9, Tpcn2, Klrc1, S100a14, Ildr1, Ust, Vdr,
Edem3, Alkbh8, Itga1, Sytl2, Dyrk3, Itgb4, Ppp1r12a, Gm12397, Gm4017, Rln3, Mgat4a, Pkd1l2, Zfp142, AI661453, Gxylt1, Fbxo40, Osgin1, 2900026A02Rik, GM10025, Armc2, Perm1, Nfat5, Clic3, Tincr, Gm20458,
Mapkbp1, Cx3cr1, Abraxas2, Herc1, Calca, Lamc2, Tspan1, Ift54, Snrpn, AA986860, St14, Lyst, Ccr5, Stard6, Gpc2, Ube4a, Npc1, Nbeal1, Clock, Igfbp3, Cxcr6, Tecpr2, Cldn23, Zfp862-ps, Lamc1,
GM10718, Psd2, Fancm, Sgk3, Zfp619, Calhm2, Map3k15, Atp11c, Foxq1, Kdm4d, Neu4, Gnaq, Ice1, Zfp658, Dock5, Frmd4a, Trip10, Taok1, Dmd, Chsy1, Heatr9, Plcb3, Zfp683, Rtn4rl1, Tpp2,
Dbf4, Ccdc162, Spg11, Btd, Fgl2, Swap70, Ago4, Sdc4, Plet1, Ifitm10, Dnajb13, Srd5a1, Taf2, Cdh1, Plxnb1, Apmap, Oplah, Alg10, Plcd1, Pde8a, Ovol1, Fam110c, Adgrg1, Kndc1, Cass4

Down-regulated or lower (250):
1810055G02Rik 1810062G17Rik 2310022B05Rik 2510009E07Rik 4933406P04Rik 6430548M08Rik Abcb8 Abhd11 AC125149.3 Acot6 AF529169 Aff3 Akap19 Akap7 Alg2 Amd-ps3 Ankrd37 Ankrd46 Hap1 Por Armcx6 As3mt Atad3a Atp1a2 AW146154
Bank1 Bbs12 BC035044 Bcat1 Bcl2l14 Bex2 Bphl Brme1 Btla Capn3 Capsl Ccdc91 Ccr6 Ccr7 Cd8b1 Cdc42bpb Cdca7 Cdk5r1 Cenpu Cep43 Cep63 CH25-588N10.2 Clpb Cmtm8 Coch
Col23a1 Coq8a Crppa Cxcr5 Cyria D630036H23Rik D930048N14Rik Dapp1 Dennd2d Dgki Dipk1c Dlg3 Dmwd Dnajc27 Dph5 Drc8 E2f6 Eid2 Emc9 Ercc1 Erdr1x Esyt3 Eya3 Fah Fam162a
Fam174b Fastkd1 Fbn2 Fbxo17 Fbxo36 Foxred2 Fpgs FUT10 Gale Gar1 Gart Gfus Ggact Gm12751 Gm20431 Gm6055 Gpm6b Gstm4 Gtf2h3 Gypc Haus1 Heatr3 Hsf2bp Ica1 Ica1l
Icam2 Ift70a1 Il1r1 Il1r2 Il4 Inpp5a Ints14 Ipmk Ipo5 Irag1 Itgb3bp Mpp1 Kitl Klf8 Klhdc8b Krt222 Krtcap3 Kynu Lancl3 Ldlrad3 Ldlrad4 Lekr1 Lif Limd2 Lmbr1
Lrig1 Lrrc14 Lta Maged1 Mapk11 Marcksl1 Mcm2 Mgrn1 Mif Mindy4 Mtrfr Naprt Nbn Ndufaf4 Nefh Nid2 Nme6 Myc Nrn1 Nsg2 Nt5c3b Ntrk3 Nudt22 Or13a27 Id3
Pbx4 Pccb Pde6d Pdf Pgk1-rs7 Pkp4 Plcl1 Plin3 Plxna3 Plxnc1 Pomgnt1 Pop1 Pou2af1 Ppp1ccb Prdm5 Prss36 Prxl2b Ptger2 Raf1 Ramp3 Rcl1 Reep2 Rgs11 Rhov Rorc
Rpap3 Rundc3a S1pr3 Sac3d1 Sars2 Sdr42e1 Sectm1a Setd4 Sh2b3 Sh3yl1 Slamf6 Slc1a4 Slc25a15 Slc25a26 Slc27a1 Slc28a2 Slc2a6 Slc39a11 Slc43a1 Slc5a11 Smim33 Snrpd2 Sntb1 Sostdc1 Spo11
Spx Srm Ssx2ip St3gal2 Stag3 Stx11 Stx6 Taco1 Tbc1d30 Tceanc Tcf7 Tcta Tfcp2 Tff3 Tha1 Tigar Tlcd2 Tmem177 Tmem201 Tnfrsf19 Tnfrsf26 Tnfsf8 Tnp2 Top1mt Trdc
Trdv2-1 Trib2 Trim32 Tspan13 Tspan32 Tspan5 Tvp23b Txnrd3 Uck2 Usp33 Usp6nl Vasn Vav2 Vmn1r65 Wdr4 Wdr83 Xrcc6 Yipf2 Yju2b Zbtb3 Zfp518b Zfp558 Zfp719 Zmat5 Zmynd19
